Organism: Homo sapiens
Source: Harmonizome dataset LINCS L1000 CMAP Signatures of Differentially Expressed Genes for Small Molecules
Set type: small molecule perturbation
Association: gene-small molecule associations by differential expression of gene following small molecule perturbation
Measurement: gene expression by L1000 assay

Increased expression (149):
SLC2A3 MSX1 HSPA6 RGS2 MAP1LC3B AKAP8L LGALS8 PLK2 S100P RELB SPRED2 CD163 NR4A3 CEBPG MXI1 CNN3 NAMPT COMP SCD GADD45A MS4A3 CKS2 SLC1A4 ALDOC ZNF394
MIR22HG BRD2 DDIT3 SLC25A36 BIK SFRP4 H2BC5 WSB1 ID3 VCAM1 BCL6 TNFRSF12A AEBP1 IDI1 CLEC11A HSPA1A HEXIM1 ADM PPP1R2 CRISP3 SNX6 INPP5F ASNS ZFP36L2 CDC6
H3C10 NXF1 GLUL HSPD1 GCLM EIF5 H1-0 CXCL8 ZFAND5 PPP1R15A DUSP1 EZR GPRC5A KRT19 NEAT1 S100A6 SERPINB1 CEACAM6 BAG3 LRRC15 IFRD1 SRGN RNMT RHOB DDIT4
ELANE HSPH1 1060P11.3 VEGFA TPBG SRSF6 SNHG32 HMGCS1 LCN2 TIMP3 CCNL1 LDLR RIOK3 H2BC7 DHRS2 REL PELI1 ATF3 H2BC8 NEU1 OSER1 H2AC6 ATF4 CD24 CHMP1B
FTH1 TCEAL9 ATP1B1 NR4A2 H2BC12L FOS NR4A1 COL5A2 NOLC1 SRSF7 CEMIP S100A4 PTP4A1 PMAIP1 CDKN1A MAFF TPD52 DUSP5 HSPA9 HMOX1 MCL1 CSRP1 GABPB1 TOB1 IER5
JUNB TAF1D JUND APOD FOSB SULT1A1 HERPUD1 H2AC8 TRA2B PNP HBD KLF4 OGA GADD45B CDC25A JMJD6 H2BC12 DUSP2 ZFP36 BUD31 CDKN2AIP CD55 H1-2 DNAJB1

Decreased expression (54):
ACTG2, ADGRG6, ADH1B, ADIPOQ, AHNAK2, ALDH1A2, ATP2A2, B3GNT1, CA12, CDK19, CELF2, CXCL14, DIXDC1, DSC3, EI24, FHL1, FSD1, GALNT11, GNPTAB, IGSF3, LAMP3, LPL, LRRN3, LSM5, MAGED1,
MATN2, MMP12, NAV2, NFIB, NT5DC2, OSBPL8, PDE4B, PDZK1IP1, PDZRN3, PI3, PLK1, PROM1, PSD3, PTGIS, RETREG1, SFRP1, SLAMF7, SLC43A3, SLC5A3, SOX4, SUV39H1, TFPI2, TIMM22, TMF1, TNS3,
TUSC3, TYRP1, VIM, VNN1

Gene list: BRD-K92317137_-666_NCIH1836_6.0_h_10.0_um
